# CPC006 HCC515 24H-dexamethasone-10.0

Organism: Homo sapiens
Source: Enrichr library LINCS L1000 Chem Pert
Set type: genes differentially expressed after treatment with a drug or compound
Resource: https://clue.io/

Up-regulated or higher (75):
GTF2H2B, CCDC144A, PC, WIPF2, ESR1, ADGRG1, SCCPDH, GNL3L, ZWINT, EIF3M, FBXL12, EHD2, LGI1, APOBEC3B, RETSAT, NGB, APOBEC3A, NPHP4, ARSD, DNAJA2, BCAN, ANXA7, BTBD2, STUM, EPS15,
TBR1, ETF1, ADAP1, CACNG4, IL16, NR6A1, ADRA2B, PDE4DIP, ADRA1A, SMNDC1, TMEM230, CLSTN3, HUS1, CYTH1, ADCY9, ATF4, FBLN2, ARFIP1, C2orf68, ATP2B2, TRIM13, APMAP, APBA1, AP3S2, RPAIN,
FRZB, POLR2E, EDA, GOLGA1, PIGV, ANP32A, CERS4, ENPP1, IFRD2, HLA-DRA, CYP1A2, ACOX3, ACO2, ALMS1, ADRA2A, AGO2, EPS8L1, BTF3P11, LAP3, ARID5B, ITPKC, CACNG5, TIPARP, ASGR2, CDC14B

Down-regulated or lower (78):
- FAM149B1 (family with sequence similarity 149 member B1)
- ATXN7L1 (ataxin 7 like 1)
- CACYBP (calcyclin binding protein)
- CALY (calcyon neuron specific vesicular protein)
- CORO1A (coronin 1A)
- CASP10 (caspase 10)
- COX7C (cytochrome c oxidase subunit 7C)
- CHRNA4 (cholinergic receptor nicotinic alpha 4 subunit)
- FUBP1 (far upstream element binding protein 1)
- GPATCH3 (G-patch domain containing 3)
- TCERG1 (transcription elongation regulator 1)
- GAPDH (glyceraldehyde-3-phosphate dehydrogenase)
- CRB1 (crumbs cell polarity complex component 1)
- SLC37A4 (solute carrier family 37 member 4)
- RAC2 (Rac family small GTPase 2)
- CDKN2D (cyclin dependent kinase inhibitor 2D)
- ITGA4 (integrin subunit alpha 4)
- SH3BP5 (SH3 domain binding protein 5)
- CREB1 (cAMP responsive element binding protein 1)
- IL20RA (interleukin 20 receptor subunit alpha)
- ADCY2 (adenylate cyclase 2)
- CPNE6 (copine 6)
- BOP1 (BOP1 ribosomal biogenesis factor)
- ADCK2 (aarF domain containing kinase 2)
- BHLHE40 (basic helix-loop-helix family member e40)
- HDC (histidine decarboxylase)
- CA14 (carbonic anhydrase 14)
- ARHGAP25 (Rho GTPase activating protein 25)
- GPR161 (G protein-coupled receptor 161)
- ADCY3 (adenylate cyclase 3)
- AKT1 (AKT serine/threonine kinase 1)
- GOLGA2 (golgin A2)
- FOLH1 (folate hydrolase 1)
- PPWD1 (peptidylprolyl isomerase domain and WD repeat containing 1)
- ABCA6 (ATP binding cassette subfamily A member 6)
- ABCA5 (ATP binding cassette subfamily A member 5)
- ANK2 (ankyrin 2)
- CSPG4 (chondroitin sulfate proteoglycan 4)
- TFAP2A (transcription factor AP-2 alpha)
- PIGB (phosphatidylinositol glycan anchor biosynthesis class B)
- CA4 (carbonic anhydrase 4)
- DRAM1 (DNA damage regulated autophagy modulator 1)
- HDAC6 (histone deacetylase 6)
- ADAM23 (ADAM metallopeptidase domain 23)
- TRAPPC6A (trafficking protein particle complex subunit 6A)
- ASB1 (ankyrin repeat and SOCS box containing 1)
- NOSIP (nitric oxide synthase interacting protein)
- GPRASP3 (G protein-coupled receptor associated sorting protein family member 3)
- CREM (cAMP responsive element modulator)
- DTX2 (deltex E3 ubiquitin ligase 2)
- VIPAS39 (VPS33B interacting protein, apical-basolateral polarity regulator, spe-39 homolog)
- ATP4B (ATPase H+/K+ transporting subunit beta)
- LHX1 (LIM homeobox 1)
- CPA2 (carboxypeptidase A2)
- H2BC8 (H2B clustered histone 8)
- ALDH3A2 (aldehyde dehydrogenase 3 family member A2)
- BRD4 (bromodomain containing 4)
- CD84 (CD84 molecule)
- CMAS (cytidine monophosphate N-acetylneuraminic acid synthetase)
- COL10A1 (collagen type X alpha 1 chain)
- PUF60 (poly(U) binding splicing factor 60)
- NR3C1 (nuclear receptor subfamily 3 group C member 1)
- F11R (F11 receptor)
- ARHGAP35 (Rho GTPase activating protein 35)
- PROS1 (protein S)
- XBP1 (X-box binding protein 1)
- IGF1R (insulin like growth factor 1 receptor)
- COL11A1 (collagen type XI alpha 1 chain)
- FDFT1 (farnesyl-diphosphate farnesyltransferase 1)
- ANXA11 (annexin A11)
- XPNPEP2 (X-prolyl aminopeptidase 2)
- CARMIL1 (capping protein regulator and myosin 1 linker 1)
- COL16A1 (collagen type XVI alpha 1 chain)
- CHD8 (chromodomain helicase DNA binding protein 8)
- IFNW1 (interferon omega 1)
- BCLAF1 (BCL2 associated transcription factor 1)
- EHD3 (EH domain containing 3)
- CLEC4M (C-type lectin domain family 4 member M)
